CPC004 HCC515 6H-dexamethasone-10.0
Homo sapiens, Enrichr library LINCS L1000 Chem Pert

Set type: genes differentially expressed after treatment with a drug or compound
Resource: https://clue.io/

Up-regulated or higher (79):
OR1D2, DPF2, FBXO21, RPS6KB1, CYP1A2, CEP104, ACTL7A, ELOVL6, CHCHD7, LGI1, NUBP2, PPP6R1, ZNF335, KBTBD11, NPAS2, BEX4, HS3ST3A1, CIB2, CHML, ARID5B, MAP7D1, SMYD3, AURKA, GYPA, EHD2,
NSUN5, EPS15, ANXA7, APOE, CYP51A1, ZNF821, ARHGAP33, APOBEC3A, NPHP4, ARFIP1, EDA, COL19A1, LGR5, QKI, CYTH1, MGRN1, GZMK, NT5DC2, KAZN, AAGAB, HPCAL1, P2RY2, CCNC, CCNB2, DHTKD1,
CLCNKB, EPS8L1, HBB, BUB1, BCAP29, LDHC, TRIM13, BTBD2, IL16, LAP3, DKFZP434A062, SPAG1, HTR3A, PLA2G2E, BMP10, ERG, GNL3L, PRCP, ZNF862, WASHC3, APOBEC3B, LOC100508797, ITGB4, C11orf71, SIRAL2,
OLFML2B, MAP3K11, GIT2, INF2

Down-regulated or lower (47):
ACSBG1, ADAR, AGPAT1, AGPAT4, ALDH7A1, ALOX5AP, AMACR, AMN, ARMC9, ATP2C1, CARMIL1, CD164, CD24, CD81, CDK10, CDT1, CHD7, CHRD, CLN8, CNOT8, CTTN, DBH, DKK3, DNAH6, DNAH9,
DNAL4, DOCK5, DZIP1, ECEL1, FAM149B1, FDFT1, FOXG1, FZD1, GRM1, HADHB, HFE, ITGB5, ITSN2, KCNQ3, LMX1B, LYRM1, NRCAM, NTRK2, PDE4DIP, RPL39L, SPAG7, XBP1
